Organism: Homo sapiens
Source: Harmonizome dataset NIBR DRUG-seq U2OS MoA Box Gene Expression Profiles
Set type: drug perturbation
Association: gene-drug perturbation associations by differential expression of gene following drug perturbation
Measurement: gene expression by RNA-seq

Increased expression (14):
RPL10A, NPC2, UBR4, LCMT1, PPDPF, FKBP1A, RPS16, HSD17B4, LMCD1, ZNF740, MAGED1, MFAP2, GSN, SRP14

Decreased expression (193):
TXNRD2, MT1H, SIPA1L1, RPS19BP1, JPT1, NDST2, MAP3K13, SELENOW, HMGA1, TAGLN2, UTP4, C19orf33, CNPY2, MISP, SYAP1, EIF3I, COMT, ARHGEF7, NME1-NME2, SNAPC1, GPX1, GPX4, TOMM5, MRTO4, GADD45GIP1,
PFDN6, SSH2, YBX3, TRAIP, EMD, ACKR3, TMED3, PNO1, NRF1, ZNF205, LSM3, NMT2, COX6A1, DNPEP, TMEM107, WDR20, RPN2, CSNK2A2, CARD10, SSR2, COTL1, CLSTN1, TIMM13, ARSI, MICAL3,
HSPA8, NOL6, TJAP1, CCDC85B, SPANXB1, TXNL4A, PHF5A, TMEM147, FKBP4, ADORA2B, FRMD6, MRPL55, RNPEPL1, TARDBP, MRPL36, TMSB10, S100A9, GMEB2, CAV1, ATF4, TBC1D13, SEC14L3, COG8, AP2S1, SDK1,
POLR2I, TNFRSF12A, LMF2, COL13A1, TUBB6, BNIP3, RPS2, MZT2B, XAGE1A, TFDP1, CENPV, CC2D2A, CLIC1, ELFN1, MECP2, NPM3, MLLT1, AURKAIP1, PLAC8, CCDC47, MRPL41, PDCD5, GCLM, MAN2B1, DUSP22,
RANGAP1, DHODH, NOP56, NTMT1, GPR176, ADRM1, PHF19, EEF1A1, GUK1, CNKSR3, DYNLT3, BOLA2B, AP1M2, NOTCH2, PLXND1, NFATC1, SNRPB, TSPO, NUDT9, LY6E, MT2A, RSL1D1, ZNF655, SMCHD1, NRAS,
KRT80, THAP7, MRPL12, KRT34, WWC1, SRMS, SIRPA, EEF2, MRPL14, CREB3L4, MYO5A, EMC3, SIGMAR1, LRRC1, COL4A2, SPTLC2, PSMD8, SCAF11, IFRD2, NKX2-5, YKT6, ZMPSTE24, CSRP1, MT1E, VAV2,
MRPS18B, DDOST, PKP4, CRELD1, MRPS34, ZNF668, SYNJ2, PARVA, UBE2G2, HACD1, SBDS, UPF3A, SHF, COA4, NPPB, OAZ1, EGFL7, ITM2C, METTL26, NOB1, FJX1, REXO2, CENPX, POP7, CHST3,
MOCS3, CRIM1, SHB, SYT17, C5orf24, BAD, TTC39C, BCL2L1, NUBPL, PYCR1, FKBPL, UBASH3B, BAG1, PSMD3, DUSP8, ENDOG, BOLA3, MGLL

Gene list: CA-72-JV60_0.1uM
Dose=0.1uM, Benzamidine targeting PLG (Novartis, 2332)
Link: https://pubchem.ncbi.nlm.nih.gov/compound/2332
